I-BET MV4-11 (Nascent RNA) GSE81147
Homo sapiens, Enrichr library RNA-Seq Disease Gene and Drug Signatures from GEO

Study: GSE81147
Set type: genes differentially expressed between conditions of a GEO RNA-seq study
Resource: http://www.ncbi.nlm.nih.gov/geo/

Up-regulated or higher (497):
ACTB, ACTG1, ACTN4, ADI1, AFF4, ANKRD13A, ANKRD30BL, ANLN, AP000769, APLP2, ARF6, ARHGEF2, ARIH1, ARL6IP1, ARPC5, ARRDC3, ARRDC4, ASAP1, ASTN2, ATAD2, ATF4, ATF7IP, ATG12, ATP5F1A, ATP6V0B,
ATP6V1B2, AZIN1, B2M, BACH1, BAHCC1, BCL2L11, BCLAF1, BCOR, BLOC1S6, BOD1L1, BRCA2, BRD2, BRD8, BSG, BTG1, BUB3, BZW1, C15orf40, C6orf120, C6orf62, CALM1, CALM2, CALR, CBX5, CCND3,
CCNF, CCNG1, CCNL1, CCNT1, CDC42SE2, CDC5L, CDC6, CDKN1B, CDKN2AIP, CELF1, CEP350, CFD, CGGBP1, CHCHD7, CHD2, CHMP1B, CHTOP, CIC, CIRBP, CISH, CKAP2, CLK1, CLN5, CLSPN, CLTC,
COPS5, CPD, CPEB2, CPEB4, CREB1, CREBZF, CRKL, CSNK1D, CSRP1, CTNNB1, CTR9, CTSB, CYTH2, DDX17, DDX39B, DDX3X, DDX5, DDX6, DHX9, DIS3, DMTF1, DNAJB1, DNAJC3, DNM2, DNMT1,
DUSP6, DYNC1H1, DYNLL1, DYRK1A, EEF1A1, EEF1D, EEF2, EGR1, EIF1, EIF4A2, EIF4A3, EIF4EBP2, EIF4G2, EIF5, EMC10, EPM2AIP1, EPN1, ERVK3-1, ESCO2, ETV3, EXOC8, FAM241A, FAM53C, FAM91A1, FBXO33,
FBXO5, FEM1B, FIGNL1, FLNA, FOS, FRYL, FTH1, FTL, FTO, FUS, G3BP1, GAPDH, GBF1, GFI1, GIGYF2, GLG1, GLUL, GNAI2, GNAI3, GOLGA8R, GPATCH2L, GSK3B, GTF2A1, H1-10, H1-2,
H1-3, H1-4, H1-5, H2AC11, H2AC12, H2AC13, H2AC14, H2AC16, H2AC17, H2AC18, H2AC19, H2AC20, H2AC6, H2AC7, H2AC8, H2AX, H2AZ1, H2BC11, H2BC12, H2BC12L, H2BC13, H2BC15, H2BC17, H2BC18, H2BC21,
H2BC4, H2BC5, H2BC7, H2BC8, H2BC9, H2BP1, H3-3A, H3-3B, H3C10, H3C11, H3C12, H3C13, H3C14, H3C15, H3C2, H3C3, H3C7, H3C8, H4C11, H4C13, H4C14, H4C15, H4C2, H4C3, H4C5,
H4C8, HAPSTR1, HAUS3, HECTD4, HERC1, HEXIM1, HIF1AN, HLA-E, HMGB1, HMGB2, HMGN1, HMGN2, HNRNPA2B1, HNRNPC, HNRNPH1, HNRNPK, HNRNPL, HNRNPU, HOOK3, HOXA10, HOXA9, HP1BP3, HSP90AA1, HSPA1B, HSPA5,
IBA57, IER2, IER5, IGF2R, INTS6, IPO7, IQGAP1, ITPRID2, JMJD1C, JUNB, JUND, KAT6A, KCNN2, KDM3A, KDM5A, KHNYN, KIAA1328, KIDINS220, KIF5B, KLC1, KLF10, KLF6, KLHL15, KMT2C, KNL1,
KPNA2, KPNA4, KPNA5, LCOR, LENG8, LRCH4, LUC7L3, LUZP1, MADD, MAFG, MBD1, MCL1, MCM4, MEIS1, MEPCE, MIDN, MIER1, MIPOL1, MKI67, MKNK2, MOB1A, MORC3, MORC4, MRFAP1, MSH6,
MSL2, MT-CO1, MT-CYB, MT1E, MT1X, MT2A, MTRNR2L4, MTRNR2L6, MTRNR2L8, MXD1, MYB, MYH9, MYL6, MYLIP, MYO9B, NABP1, NASP, NBPF19, NBPF9, NCKAP1L, NCOA3, NEDD4, NEU1, NFAT5, NKTR,
NPC1, NRBP1, NUFIP2, NUMA1, NUSAP1, NXF1, OAZ1, OGA, ORC4, ORC6, PABPC1, PAFAH1B2, PANK3, PARP8, PCBP2, PCF11, PCNA, PCSK7, PDLIM7, PGD, PHF20L1, PHIP, PIAS1, PIK3R1, PIM1,
PITX1, PJA2, PNISR, PNPLA2, PNRC1, PNRC2, POLE, POLG, POLR2A, POLR2J3, PPIA, PPP1R10, PPP1R12A, PPP1R15A, PPP1R15B, PPP4R3A, PRKAR1A, PRMT2IP, PRP4K, PRPF38A, PRPF38B, PSIP1, PTBP1, PTP4A2, PURB,
QKI, RAB11FIP1, RABGGTB, RAD21, RALY, RAP2B, RBBP6, RBM39, RBM5, RBMX, RC3H1, REL, RLF, RP1-34B20, RPAP2, RPL15, RPL21, RPL23, RPL26, RPL28, RPL7, RPL7A, RPLP0, RPLP1, RPS15,
RPS15A, RPS18, RPS2, RPS20, RPS27, RPS3, RPS3A, RRM2, RSRC2, RSRP1, RTF1, RUNX1, RYBP, SAFB2, SARAF, SAT1, SATB1, SCAF4, SDCBP, SDHA, SEPHS2, SERTAD2, SF3B1, SFPQ, SIK2,
SKP1, SLBP, SLC25A3, SLC30A1, SMC4, SMCHD1, SMG1, SOD2, SON, SP3, SPAG9, SPEN, SPTAN1, SQSTM1, SREBF1, SREK1, SRGAP2, SRRM1, SRRM2, SRSF10, SRSF2, SRSF3, SRSF5, SRSF6, SRSF7,
STMN1, TACC1, TAF7, TAF9, TAOK1, TARDBP, TBC1D8B, TGFB1, TGOLN2, THRAP3, TIPARP, TMBIM6, TMEM45A, TNRC6B, TOB1, TONSL, TOP2A, TOR1AIP2, TPM3, TPR, TPT1, TRA2B, TRIM28, TTC14, TUBA1B,
TUBB, TUBB4B, U2AF1, UBB, UBC, UBR4, UFD1, UPF1, UQCRB, USP1, USP15, USP37, USP8, VAMP1, VCP, VCPIP1, VEZF1, WAC, WASH5P, WASHC4, WDR26, WDR74, WEE1, WNK1, YTHDF3,
YWHAZ, ZBTB43, ZC3H13, ZC3HAV1, ZEB2, ZFAND5, ZFP36, ZKSCAN1, ZNF101, ZNF106, ZNF134, ZNF200, ZNF207, ZNF24, ZNF354B, ZNF431, ZNF445, ZNF557, ZNF646, ZNF687, ZNF776, ZNF791

Down-regulated or lower (497):
RPS11, SEC63, VEGFA, ITGAL, IFRD2, CTSZ, PALM2AKAP2, ANAPC1, SYNE3, KCTD15, TNPO2, UBR5, ZBTB33, MGRN1, POLR1A, NPIPB3, OCSTAMP, NKD2, SELPLG, ECPAS, THBD, AZU1, CITED2, NRROS, NME1,
ENO1, GPR132, SLC22A15, EIF3A, HNRNPD, COMT, XBP1, PDCD11, CD44, TXNDC5, PAICS, MT-ND6, TSR1, SLC43A3, RFLNB, AGRN, AKAP1, ITGA4, CD180, LONP1, CACNA2D4, PFAS, FMNL1, TGM5, LDHA,
ETS2, FASN, AHRR, NME2, CCT6A, INPP5D, ACTN1, DENND1B, RPL29, HSPD1, DENND3, MYADM, STAT6, JADE2, RAN, NOL4L, GPX1, PSAT1, IGFBP2, WARS1, XPOT, TKT, TGIF2, RASGRP2, TRERF1,
CARD9, RAB27A, ARHGEF6, EIF3D, TCOF1, MS4A6A, LMNB1, ARHGAP45, MAP4, RANBP1, PLCB2, NOB1, TFAP4, FCER2, PTK2B, PFN1, SAMD10, YARS1, SSRP1, ZFR, SREBF2, SYNCRIP, PPIF, SERBP1, WDR12,
ARHGDIB, DIAPH1, NSMAF, RREB1, ARHGAP30, EMILIN2, ZNF516, MT-ND1, EHBP1L1, KARS1, LAT2, PARVG, LST1, PREB, EIF4G3, SIGMAR1, AKNA, LRP8, CSNK1G2, C1QBP, MS4A3, PDP2, ATP2B4, EIF3C, TRIP6,
TGIF1, RAI1, CPT1A, TMSB4X, TAGLN2, OGT, ANP32E, SENP6, FLT3, NOLC1, DOCK10, CTSG, GAB2, TRPM2, MTSS2, ADD2, MLC1, RUNX2, RPL14, RNH1, BCKDHA, XAF1, MICAL1, BLTP2, TET3,
MBNL1, TNRC18, NOL6, ZMIZ1, MDN1, TRIM16, EIF3M, NCF4, GNAQ, ADGRA2, CCR2, FES, LTV1, BCL2, RRP12, COLGALT1, MTRNR2L11, HEATR1, ASS1, ACSM3, EIF4G1, CCND2, ZBTB7A, KDM6B, DDX54,
EIF4EBP1, SPI1, BIN2, NARS1, LPCAT1, PIWIL4, LARP1, ATF5, AHNAK, LYST, HIVEP3, TCERG1, IL1RAP, IARS1, SLC44A1, MYO1G, NPM1, GSPT1, MOB3A, LGALS9, RRS1, MAK16, PRMT5, MXI1, SRGN,
ST3GAL3, ZNF618, ANKRD28, PXK, HNRNPA3, FAM120A, CLEC2D, PLAC8, PNN, ATP10A, HCFC1, MRTO4, CSPG4, CCT3, PRSS57, HPS4, RGS16, FBXO41, FRY, MT-ND2, PPAN, ZBTB7B, CNBP, FARSA, HNRNPUL1,
DOK3, ATAD3A, CAPN15, PECAM1, TPM4, SLC1A5, HK2, MTHFD1L, TTC7A, ARHGEF1, GART, SLA, TCF23, DPYSL2, EGR3, LDLR, PLEC, NOP58, NUCLEOLIN, LDLRAD4, GPATCH4, PES1, APOC2, CLEC11A, DLX1,
PUS1, GNL3, BCAT1, NOP16, ERP29, MT-ND4, KCNE5, TNFAIP3, DDX21, NUCB2, NUP210, ADNP, MMP14, INHBA, USP36, REXO4, POLD2, FUT4, IRAK1, APOBR, HSH2D, NAT10, RCC2, GRWD1, PLD6,
KAT2A, UBAP2L, KCNN4, RNASE2, DDIT4, UGCG, SMARCA4, KIF21B, PREX1, ATP8B4, UBTF, SLC75A1, NPIPB5, RAD23A, YBX3, MEF2D, MRPL33, LCP1, BCL11A, PTPN7, VMP1, MFNG, KMT2D, ZMYND8, MLLT6,
CDK6, FCHO1, ZNF37A, GTF2I, DNAJC7, BTF3, HNRNPA1, DAZAP1, GCN1, CBX6, IRX3, RNF44, RCSD1, SRM, ZNF692, PRTN3, DUSP7, NCR3LG1, PPRC1, CNDP2, P2RX1, TBL1XR1, TOP2B, SLC7A1, LARS1,
URB1, KPNB1, YDJC, ETV6, HMGA1, ESYT2, UBE2G2, PPP1R14B, HCK, TMC8, TEC, ANKRD27, SIRPA, MIEF1, ATIC, MYC, AFF3, SYK, UNC5C, TRIB3, RPL11, PLXND1, INO80D, CAD, IRF8,
HRH2, STING1, SINHCAF, MTRNR2L1, TTLL12, WDR43, LDHB, TNS3, RXRA, PTPN6, FABP5, FOXN3, PYCR1, BAZ2B, GARS1, TASL, ANP32A, KIAA0930, MAN2A2, AATF, DKC1, VDAC1, FOXJ3, MARS1, MNT,
LILRB4, TCF3, ARMH1, VAMP8, MT-ND4L, EIF3B, EMB, IGF2BP2, RP11-466H18, SH3KBP1, CNTRL, FOSL1, TWNK, RUNX3, FNDC3B, CHST11, RPS6KA4, CHD3, VARS1, ALDH1L2, WIPF1, MAZ, ALOX12P2, FADS2, MT-CO2,
MT-ATP6, EIF5A, NUDT3, ENG, RAD50, AMPD2, TARBP1, MSN, FERMT3, FOSL2, ZNF121, PHB2, WT1, ITGB2, B3GNT7, IPO4, PPP1R27, PLCG2, KBTBD11, PUM3, HSP90B1, ADCY7, CLUH, RARA, CBFA2T3,
PYGL, APEX1, SET, ZC3H7B, EXOC3, TOMM20, ABCE1, TFRC, TIFAB, NIFK, MLST8, P2RY2, NFIC, ANKLE1, XYLT1, MRPL3, SNTB1, SLC7A5, PRMT1, ANP32B, PRKDC, GOLGA8Q, HDGF, UNC93B1, YBX1,
TOP1MT, LIG3, KCNAB2, SLC17A9, MYBBP1A, TOMM40, MT-ND5, CLIC1, ZFP36L2, GPI, SLC43A1, ILF3, ST6GAL1, NOP2, POU2F2, P2RY8, IFITM2, AK2, SFMBT2, XRCC5, CCDC88C, GRAMD4, NEK6, PLPPR3, LZTS2,
BBX, ZNF438, SETD7, ARHGAP4, MACROH2A1, PPP6R1, EPRS1, TSPOAP1, CCT5, ARRB1, PTMA, BEX1, CDC42EP3, ELANE, HSPA9, GPT2, PA2G4, EIF5B, DUSP3, TTC28, SYMPK, HNRNPR
